Gene list: BRD-K43620258_3,5-dichloro-2-hydroxy-N-(2-methoxy-5-phenylphenyl)benzenesulfonamide_SW948_6.0_h_80.0_um
Species: Homo sapiens
Database: Harmonizome dataset LINCS L1000 CMAP Signatures of Differentially Expressed Genes for Small Molecules
Set type: small molecule perturbation
Association: gene-small molecule associations by differential expression of gene following small molecule perturbation
Measurement: gene expression by L1000 assay

Increased expression (84):
1060P11.3, A2M, ADM, ANPEP, ANXA1, ARMCX2, ATF3, BAD, BTG3, CADM1, CARD10, CCL5, CD9, CDC50B, CDKN1A, CEBPD, CES1, CFH, CHEK1, DDIT3, DDIT4, DEPP1, EGFR, EGR1, ERBB4,
EZR, FEZ1, FHL1, FHL2, FOLR1, FOSL1, FOXF2, FST, G0S2, GADD45A, GAGE3, GPNMB, H1-0, H1-2, H2AC6, HBE1, HERPUD1, HLA-DQA1, HOXB2, HSD17B6, IGF2BP3, IGFBP3, IGFBP5, IGFBP6, IL13RA1,
IL1R1, IRAG2, JUN, JUND, KLF6, KRT5, LGALS1, MEIS2, MZB1, NFIL3, NFKBIA, NIBAN1, NUPR1, PCK1, PHLDA1, PLPP3, PLVAP, PPP1R15A, RCBTB2, SERPINB2, SFN, SLC7A11, STC2, TACSTD2, TIPARP,
TMEM158, TMSB15A, TP63, TRD, TRDV3, TSC22D3, TUBB2A, VTCN1, ZFP36

Decreased expression (72):
AGPAT5, AK2, ANKRD10, AP2B1, ARL6IP5, ATP1B1, B3GNT1, BIRC5, BMI1, BST2, CAPZB, CBFB, CCND1, CD81, CKS2, CSK, CXCL1, CXCL13, CXCL5, CXCL6, DNAJA1, DYNLL1, EFNB2, EPHB2, FAM30A,
FKBP10, FUS, G3BP1, GALNT11, GCH1, GLCE, HOXA10, HSPA8, IGHM, INTS6, JMJD6, LAMP1, LUC7L3, MAF, MAP7, MCOLN1, ME1, MGST2, MYCBP, NAT1, NPY, NUTF2, PRDX1, PRKCZ, PRMT1,
PSD3, PTCH1, PTGDS, RAD23B, RCN2, RPIA, RPS11, RXYLT1, SDHC, SLC1A1, SOX4, SRSF7, STUB1, TBC1D4, TGFBR2, TLR4, TM9SF2, TMEM97, TSPAN3, TSPO, UBE3C, UPF3A
